Organism: Homo sapiens
Source: Enrichr library RummaGEO DrugPerturbations 2025
Set type: genes differentially expressed after treatment with a drug or compound
Resource: https://rummageo.com/

Up-regulated or higher (1042):
AKIRIN1, DDX19B, DNAJC24, FOSB, PWP1, MED4, HNRNPU, FASTKD5, UACA, ZP3, DLST, SF3A3, DRAP1, ITM2B, ZFP36L1, NUDT4B, OSGIN1, MTBP, POGLUT2, SOD2, LIN9, CHPT1, DMTF1, MEAF6, PRPF38A,
TMEM100, RNF125, JUN, GADD45B, FNBP4, EXO1, ATP11C, ESRP1, SLC9B2, UTP4, LGALS3, CCNT1, AKIP1, EMC8, TES, PIK3C2A, TBCE, TXNL4B, TMEM263, S100A2, PPFIBP2, EPC1, SSPN, RNF103, BTG2,
GLB1L2, TAF4B, PAX6, C8orf34, PDE10A, ST3GAL5, ZNF207, CCDC190, ARL14EP, ZDHHC5, UBE2B, P4HA1, MANEA, APIP, MTHFD2, NDUFAB1, EGFLAM, PDHX, ZNF664, TMEM213, IL1R2, RPL22, ASNS, FCHO2, TIPARP,
KCNMB4, RUNX2, TOB1, DHX33, FLVCR1, GASK1B, MTCH2, CNOT2, STK40, NFKBIZ, BAG1, HERPUD1, SF3B3, SIAH1, ETNK1, VAMP1, DDIT3, RSU1, ASPH, PRKCH, RMND5A, SEMA3C, ARMCX3, ATF3, PPP1R9A,
NFE2L2, BTG3, MED19, NBEAL1, NSUN4, SNRPF, ROBO2, KAT5, PCDH1, TXNRD1, NOAZFP, H2AP, FKBP7, MMADHC, TK2, CAPN2, TRA2A, UBASH3B, TSC22D3, TRA2B, ANKRD13A, PRSS23, ASAH1, SRXN1, MOB2,
FMNL3, ZBTB20, CD163L1, CCSAP, ABLIM1, CD109, SINHCAF, RNF166, EGR3, BST2, IAH1, EDIL3, LRRC8B, LPAR4, BDNF, SMIM30, KRT19, ARL4C, PSMB10, HRK, TCN1, MAPKAPK2, ARRDC3, PCSK5, ADAM22,
PSME2, DCDC2, PRRG1, TTC17, TOPORS, SDHB, WNT16, SOCS3, FASTKD1, SRRM4, RBM22, RBBP5, AFMID, PSMB9, PLS1, TNFRSF10D, TWF1, PRMT3, LAMC2, ARHGEF6, TMED5, FBXO34, OGFRL1, ZNF10, KRT13,
TNFSF18, SHROOM3, COG8, NAT10, NRIP3, RGS16, SLC25A36, AXL, EEIG2, SRSF7, CMTR2, THBS3, TANGO6, NT5DC1, MRPS27, DNAJA3, PDE3A, LIFR, S100A6, RADX, PLEKHB2, COX4I1, BCL2L11, HMGN5, ZNHIT6,
EEF1G, NFIB, NFXL1, KLF4, OXR1, CILK1, AMMECR1, DNAJB9, KLF10, S100A5, RCSD1, HSBP1, C8orf33, SERPINB9, ZNF721, PITHD1, IP6K2, SLC25A25, TAF1A, FBXO28, SCAI, TIMP3, RTCB, KLF9, SIGLEC6,
TPP2, POU3F1, VWA8, LYAR, MAFF, RBM39, MAFG, CP, PDE1C, AATF, CCDC25, ERC2, PFKM, RAB18, EIF4G2, AMPD3, ARMCX6, TLCD4, GTF2H1, CYCS, FAM53C, DDN, MOAP1, NUCB2, FKBP14,
PDE11A, HTATIP2, LONP1, ZMYM4, DMAP1, NOP58, UBE2L6, ZNF267, PIM3, CHML, ARHGAP42, STAMBPL1, RTL3, PCBD2, PYGL, H3-3B, HIPK3, ELP4, NQO1, DOC2B, EIF5, LUC7L3, SYT1, HSP90B1, SLC30A1,
ERICH6, TFPI, PSMC3, TM7SF3, UFM1, ZFAND5, RABGGTB, NR4A1, ZNF518A, BHLHE40, NDUFS1, KLK6, IMPA1, LIF, RRP15, EXOSC6, IER2, CKAP5, ATG13, NEDD1, RAD17, AK2, KARS1, PGM3, DENND5A,
CDCA7, DHX9, DNAJA2, PCMTD2, ARFGAP2, DRC4, LANCL1, CTR9, KATNAL2, SRSF10, NAALAD2, FAM13A, PTPN3, PARPBP, ZCCHC8, METRNL, UTP15, CD300E, ATP6V0A4, YTHDC1, ANAPC10, TAGLN2, BCAT1, PARP9, SMYD2,
COX19, NXT1, GPNMB, GPN3, MARCKS, GARS1, PPM1E, NIPSNAP2, NUP160, MPHOSPH6, PSMB8, RIPK4, DDX5, HEATR1, IFITM1, PDE3B, TMEM109, UBXN1, TIMM10B, TALDO1, RBM34, NPC2, DUSP12, RLIG1, UBC,
SNX6, SCD, PNISR, TTC13, IFITM2, RPLP2, FZD4, NXF1, NT5C3A, ID2, PDCD4, PARP14, CXADR, CALB2, TMEM35B, BRIP1, SESN2, MAT2A, RFWD3, SEPTIN11, DEPP1, NDUFB3, NVL, ZDHHC13, MRS2,
SNRK, SRI, METAP2, MAK16, MB, TSNAX, PYGB, SNCG, UTP6, ASCC1, TAF5L, BCL10, MAP1LC3B, MAP1B, PGM2, TNFSF9, PROSER2, TERF2IP, SERTAD1, HCLS1, TSR1, NCAPG, IDI1, CKMT1A, OSER1,
RPIA, STIP1, SDE2, ISOC1, TNFRSF1B, TATDN1, RGS22, HMGCS1, PPP1CB, NUDT16, COL5A2, F2RL2, PPP1CC, TMEM170A, MACROH2A2, KLHL4, KLK5, ACSL4, MRPL49, FAM133B, IBTK, COL1A2, SNIP1, FKBP3, ZBTB33,
MTRR, MUSK, TENT5A, IKZF2, DNER, ABRACL, KLHL15, ARIH2, RPS14, CARS1, VMA22, SPTY2D1, ALDH3A2, CA12, CFH, SERPINB1, TRIM44, THUMPD2, SRPX, ZNF134, ACTR6, CHAC1, CYP27C1, NUCKS1, TGFBR2,
CMTM6, BCLAF1, SNX5, NBPF10, CITED2, EIF3M, RPS13, RND3, SLC2A12, ZC3H12A, FRMD7, CACNA1F, RNASEH1, DEF8, RNF128, SEC14L2, FUS, TCF25, EIF2D, VAV1, YOD1, CLCF1, TENT5C, OR10J1, PARVB,
C5orf24, SLC7A5, IRS2, FERMT1, INTS13, FEN1, BPNT1, FTH1, SMAD7, RAPGEF4, DCTN4, EIF3A, ZNF670, CCNL1, COG4, NTM, ZNF706, ANK2, COQ8A, ZFAND2A, CFAP299, PEAK3, WEE1, USP32, MCL1,
KRCC1, TUBE1, RNASEH2A, ASS1, KDM1B, AIMP1, DDHD2, NDUFS3, NSMCE1, CNIH4, CYP4B1, SYTL3, HLA-C, HLA-B, FMN1, MCHR1, ITGB4, SEC23A, ITGB6, MORN4, ACADM, IL1RAPL1, GLUL, XBP1, NDC1,
PCDHB11, ABCA10, ARL5B, DEGS1, YIPF4, EIF3F, HPS5, ALOX5AP, CDCA5, ADORA2A, NEK11, DAPK1, KRT15, PCGF6, SLC16A14, LOC102724428, IQCB1, TRIB1, ANGEL2, MRPL30, PAIP2, CBX4, GSTK1, HSD17B12, DOCK11,
TRNT1, PDRG1, FGFR1, TAF7, RIDA, COMMD8, SLC18B1, ZFAND1, SLC4A7, NTPCR, BORCS7, TMPRSS15, C11orf42, SLC30A4, TMEM167B, SLC38A1, VXN, PRTFDC1, NDST3, RAB29, ABCC2, TMEM18, PPTC7, YPEL5, AZIN1,
PPP1R7, C6orf118, ARPIN-AP3S2, PTP4A2, HYAL4, PLA2G1B, ARIH1, SREK1, PABPN1, MSS51, EBF3, NAP1L4, HMGN4, DDB1, EFNA1, LDHA, AFAP1L2, AP1G1, NXPH1, PODXL, EGR1, PLA2G2A, NBPF15, MXD1, STK38L,
DNAJB4, CNBP, MRPL42, TATDN3, GABPA, EIF4B, KLK8, PSMD7, CFDP1, NRARP, ESYT2, PRRG4, KANSL1, RICTOR, MAPKAPK5, API5, FCF1, CUBN, ESRRA, YWHAZ, TDG, GATC, POLR2G, CD59, BBC3,
ATXN7L2, S100A13, ABCA6, COL10A1, EPHA7, WDR74, CSRNP1, SERPINA1, PLEKHA1, B3GALT5, FBXO33, PYROXD1, PRPF19, DYRK3, NPIPA2, COL9A1, CD55, AMBRA1, ST18, SPTSSA, PDE4B, CHID1, BRINP3, SGMS1, GADD45A,
LGALS8, NEDD4L, NUDT5, TMEM231, SPATA17, CRYBG1, PHF21A, DNAH14, FADS2, SLC3A2, HMGCR, PPP1R14B, AKR1B10, ZFP1, TMX4, KRT16, ZNF614, LYRM7, FOSL1, SIPA1L1, ARMC1, LIPG, SLC41A1, SEH1L, GPR87,
TOMM20, NR5A2, CPSF6, YWHAQ, IGF2, IFNAR2, ENTPD5, GART, UBE2W, CYP51A1, VEGFA, ZNF697, MTURN, LAMB4, LBR, MYPN, BTG1, VEGFC, SRSF6, SERPINB6, NOLC1, GCSH, GZF1, POLR1F, RAP2C,
C11orf58, FABP5, SMURF2, ARHGAP22, TNFSF15, CAMK2D, SELENOK, NARS1, CEACAM1, TRIM5, COBL, NRG3, SPATA2L, SLC46A2, DTL, OSBPL10, ATP5PO, NUP133, DHX34, PRDM8, LMO4, FOXJ1, PDE4A, MACROD1, LDLR,
RAB3GAP2, TMEM258, NECAP1, NDEL1, MOB3B, ZMYM5, MRPL13, CD46, ABCA8, ZNF280C, TUBA1A, JCAD, TRABD2A, SH3BGRL, ARMCX2, ACBD3, BRIX1, SLFN5, MEGF10, ASRGL1, CDH12, FOS, GCLC, ETV3, SYTL5,
U2SURP, PER1, ZNF195, UTP25, S100A4, TYW5, DDIT4, ENKD1, SLC26A2, LUM, KLF12, ZNF551, SERPINA3, EIF3J, ALDH18A1, PHF6, FSCN1, KLHL21, NFKBIA, RPS9, CCDC80, PPP1R15A, SAAL1, RASSF1, SLC25A28,
ZDHHC7, PAPSS1, FAM107B, HPRT1, NR2C1, DENR, RSRP1, PSME1, ILK, LYPLAL1, KANSL2, DPYD, GPD1L, HDIP1, ENAH, PAM16, NGEF, PLPP6, RIC8B, TNPO1, C6orf89, TMPO, KLHDC7B, SLC7A6OS, AARS1,
BHLHE41, AGPS, FAIM, RGS5, INSIG1, AEN, WASHC4, HSPA1A, COA6, SOCS4, SRP9, CEBPB, ZBTB21, TP63, SLC25A32, IFNGR2, RBMS1, TGFB2, CACNA1A, SLC25A4, SHH, JMY, ABRAXAS1, KDM6B, DEAF1,
STOX2, NCBP2, CMKLR2, DNAJA4, SFRP1, FKBP5, ERAP2, EPB41L2, TNFSF8, IFITM3, B3GNT2, PPY, CAPRIN1, RNASET2, HECA, ORC6, COL11A1, ZNF552, ZFP91, MXI1, PAQR3, APOC1, LTBP3, GOLT1A, GABPB1,
RGS4, RTN3, IER5, CLEC1B, ZBTB5, PMPCB, TARBP1, KCNK10, E2F6, GPR176, DSTYK, HMOX1, UTP11, NPL, ALKBH2, CMC2, IFI16, PSMA1, PITPNB, PNN, GTF2B, DCP1A, TSLIG3B, PMAIP1, BYSL,
HAPLN1, GTF2H2, HSPA4L, CD44, CNIH1, PNRC1, UNC5C, DNAJB1, ANGPTL4, ARID4B, NOCT, PAWR, CCNT2, DUSP5, RPL27A, PPID, MMAB, FGF5, MLLT6, CYBB, VIRMA, ZFR2, IRF1, CAMLG, COL6A3,
SCNN1A, TARS1, RNF139, METTL15, MTA2, SCYL2, GPBP1L1, ARFIP2, NFIL3, DUSP28, GABARAPL1, KLF6, ATE1, ACOX2, BRD2, PTCHD4, NR1D2, SAMSN1, TFAM, ZKSCAN1, CFLAR, SPINDOC, DHX38, AIFM2, ELAVL2,
MAIP1, SIGIRR, PDPR, GSDME, TCHP, FOXD4L1, MYOF, NOB1, GRPEL2, EGR4, U2AF1, SLC47A1, IL1R1, CRIPT, UBE2G2, PHGDH, RPS6KA6, PSMD13, OTUD6B, RAB31, ZBTB10, VPS36, CUTC, CMTM3, UNG,
GATM, TCF12, MLPH, RRP8, IARS2, ORMDL1, NIP7, SLC16A6, EPRS1, TSG101, RCN1, HNRNPDL, ARHGAP5, ANTXR2, LTN1, NCAM2, FAR1, FAU, RNF225, PRMT7, FBXO30, NUP37, NELL2, WDR59, RDH11,
FUBP1, NUP98, ZNF800, RRM1, VDAC1, CENPN, RIMBP3B, PARP1, ZNF529, IKZF5, RHOB, TBC1D4, SLC25A3, EIF1, WARS1, DESI2, TNFRSF10A, ADIRF, CNN3, ZNF394, ISCA1, IPO7, ODR4, GRID1, DERA,
UPF3B, POLR1H, TMEM64, TCEA2, SRSF5, PNO1, MTARC1, MRPL24, JOSD1, ATF4, GNPAT, DNAJC10, RNF141, TFB2M, UTRN, YRDC, SSRP1, DPF2, RFX5, RBBP6, RBM28, GLDC, SSR1, LONRF2, STK26,
WDR75, VPS4A, TMX2, NCR3LG1, KTN1, NDFIP2, B3GALNT2, PDLIM5, ZNF92, NUP42, SETD7, SGMS2, DPH6, GCSAM, TNFRSF10B, LARS1, HSPA1B

Down-regulated or lower (1131):
ATP1A3, ZBTB18, MIB2, ANKEF1, IFFO2, KCNH8, RNF10, NR2F2, ARHGEF28, PHLPP1, MARCKSL1, SLN, XRRA1, TXNRD3, OASL, RNF167, DSG2, ZNF148, ZNF75A, CDK2, PPP1CA, CDH24, ANXA11, PDGFB, ZFP41,
NPAT, NOTCH2, PCSK7, TAC4, STMN3, PRPF8, CTTN, ZBTB7B, BCKDK, SACK1H, MEGF6, LRCH3, P3H1, SLC29A4, PPM1G, ALG8, SAE1, COL4A2, PLCXD2, PTGES2, SCAF11, NAPSA, TRIM32, SOSTDC1, TMEM201,
TPGS1, BBX, EIF1AD, QPCTL, PABPC1, SENP2, GRB2, ARMC7, GNAL, HLA-E, ZNF212, CCDC22, DRC11, LMAN2, INTS4, KNTC1, OTUD5, ZNF865, BCO2, BDKRB2, INPP5A, SOX9, YWHAB, HDAC7, TGOLN2,
RPUSD4, DNAJB5, HDGFL2, ETS1, SFTPA2, USP37, KIAA1217, SCRN1, GNG2, NUP62, WDR5, CCND1, RAB9B, PCBP4, CIZ1, DLC1, CUL7, GPC1, PROC, TNFRSF6B, WBP2, GMPS, ETF1, CTXN1, GTPBP6,
CORO1B, HOXB6, WDR33, ITM2C, GPKOW, FBXL16, HYCC2, FAM8A1, PPAN-P2RY11, BUD13, HOXB7, GRN, B4GALNT1, DDR1, PCYT1A, CNOT1, FOXRED1, SOX13, CAPZB, ATP2B1, DBNL, NSD3, TMEM121B, ANO6, ZNF791,
RAB36, RCOR1, GNE, PDK4, NRIP1, FIP1L1, NADSYN1, NCBP1, PICALM, RNPEP, MMP15, RFXANK, LCMT2, PPFIBP1, PKM, SNX17, EMSY, ADIPOR1, AP1B1, VSIG10, B3GALT2, PALLD, SH3D19, PTPN1, AGPAT1,
TACO1, SIRPA, PITX1, PTX3, ADGRG6, PCYT2, XXYLT1, ALDH1A2, TIFA, VKORC1L1, HYOU1, ZNF48, ACLY, VCAN, LZTS1, PHF2, LRIG2, IQCJ-SCHIP1, DIP2C, BRIP1, DLAT, PHC2, MAP7D1, NDE1, SLC35E1,
DUSP6, SPTAN1, SMARCC1, C2CD3, QPRT, GJD3, AK5, SH3KBP1, TCF19, STK39, SH2D5, SAPCD2, DHDDS, TIRAP, MTCL1, CLTC, IPO9, RAB1B, ZNF281, AFF1, WDR13, JADE2, FAAP100, USP9X, MOCS3,
FSTL1, TAOK2, RAB32, ZNF606, SNX19, RAPGEF1, MYO1E, HNMT, TECR, FAM3C, CREBZF, VOPP1, HOXB8, WDR6, TBC1D25, ZSCAN22, SLC25A1, DNAJC5, GRK2, TRIOBP, SOCS6, SLC39A3, TSC22D2, EIF4G1, CCDC117,
RIPOR1, TP73, SAP130, ADISSP, SHOX2, UBE2S, SIRAL1, SLC4A3, AMOTL1, NACC2, BAHD1, KIF1C, SCAMP3, RAB5C, ANO1, IFT57, FSTL5, COL6A2, CCNO, RUNDC1, SYDE1, AGFG1, LPP, DCUN1D5, XPC,
LMF2, ASTN2, GTF3C5, PKP4, NFRKB, ASPM, LRRC8D, OCRL, HOXB5, PDLIM2, TMEM203, ZNF691, SRPRA, CCDC71L, RRM2, MLF2, PRAF2, SENP3, RABIF, MYH9, TRIB2, ZNF292, ITPRID2, SHC1, SCG2,
UBTF, TMEM37, SARM1, ZNF629, GPAT4, BORCS8, TBCEL, CTDSP2, MID1IP1, ARHGAP29, CASK, GRM7, ERC1, NPTXR, PLXNB2, NDUFV1, MAGED1, TMEM248, RTL10, IGSF9, TMUB2, ARFGEF3, CNIH3, TM4SF1, PRPF31,
RTF1, PPP2R3A, SLC25A6, SRMS, DCPS, UVRAG, VPS53, SP2, CENPA, PPP2R1B, DYNC2H1, SLC2A4RG, ALDH1A1, POTEF, IQSEC1, ANAPC15, PPP6R3, NPPC, RSF1, TOP2A, DBNDD2, ACTG1, SCD5, MSL1, USP11,
JAM3, SLC25A10, ATP6AP1, CLPB, NT5C2, TIMM17B, ZNF428, ARHGEF1, MACF1, UST, ERI1, ZNF530, EGFR, GFI1, E2F7, THAP7, ZSCAN20, MAP3K6, MKI67, ZNF510, DMTN, SORBS3, VCAM1, TACR1, CABLES2,
TCF7L1, TGFBI, VPS26B, EFCAB14, PRICKLE2, TIGD5, RASSF8, VPS18, DDX60, PAPPA, SLC38A2, MAPK14, DNAJC13, TNNC1, DNMT1, RBM42, GPSM1, TSC22D1, MB21D2, TUBB4A, SMIM44, CDS2, AAMDC, SMG7, FUCA2,
KIRREL1, TAOK3, TNRC6A, DPP3, CDC73, ARHGAP11A, ARL4D, COLGALT1, RHOBTB2, HDLBP, MICAL2, VCF1, TLE1, SLC33A1, L1CAM, LNPEP, ARHGEF17, FAM171A2, ARHGDIA, KDM2A, RETREG2, SLC37A4, CDKN2C, COTL1, NUSAP1,
SMIM7, NOG, FGF10, TONSL, SLC4A9, MAPRE2, NIN, WDR81, USP4, NUDT19, ARSD, SIK3, SNX21, HACD2, BAX, KRT8, TNRC18, PELI3, GABBR2, PRKACB, CYB5R3, SMAGP, HIVEP1, CRTC3, SF3A2,
CYBC1, PPP1R12B, ZNF347, MYL4, HDHD3, MALL, RBMS3, ZSCAN18, C8orf82, L3MBTL3, RDH13, AP2M1, CDK5RAP2, AP3D1, CLTCL1, TRAM2, MEST, JAK2, ACTR1A, F2R, ZPR1, XIRP1, GPS1, VANGL1, SLCO4A1,
TBC1D10B, ZSWIM6, CMTR1, B3GNT9, DLG5, GPX8, E2F1, MTMR2, HP1BP3, LRRC8C, OAF, ALS2, ZNF71, RHOBTB3, ZBTB4, ATP11B, NECTIN2, RNF182, JUP, AP2B1, LYST, RXRA, IL32, ZNF772, PDGFC,
NIPAL1, DPY19L1, USP28, PSMD2, USP34, SDC1, DCAF7, SOX12, KIF7, U2AF2, COLGALT2, ANKRD33B, WSB2, NRGN, PTBP3, ANKRD50, ATRN, FYRD1, CDK9, TRIR, BCR, DNMBP, SEMA3A, MAVS, C1S,
KIAA0408, ABHD12, HOXB2, AKT1, BCL2L1, AHDC1, TRAPPC8, FIGNL1, LYN, RAPGEF2, SECTM1, GIPC1, CDC20, MYADM, MINDY2, RPTOR, GPRIN1, ATM, USP27X, ZYX, BMERB1, CYREN, CDYL, WDR1, FAM193A,
TIMP2, CENPB, RAB39A, LPIN2, ZNRF3, CCDC9B, METTL16, ARAF, AP1S3, BOD1L1, BCAM, UGCG, ITGAV, RRBP1, CPTP, USP13, RAB11FIP1, ZW10, EPN1, TMF1, AP2A1, SLC12A9, TFE3, ATP6V0A1, DHRS1,
MAP3K9, MAP4, SEC24C, ARF3, HASPIN, MVB12B, STK24, ZFP28, CD276, SEMA4F, MMP24OS, MEX3C, ARCN1, TEAD2, PARP6, IL4R, ZNF841, MAGEF1, SERPINH1, P4HB, TMEM87B, TBC1D2B, DENND1B, PTPN23, MSN,
PANX1, BTBD3, FOXM1, SH3RF2, CNN2, CLDN11, P2RY6, PLIN3, FAM120AOS, FAT1, LYNX1, CXCL1, ARHGEF18, PDE2A, GARIN2, ZNF217, TEAD4, TLCD5, TEAD3, MAP3K1, PKN1, SOX4, DSPP, CUL3, CACNG6,
SELENON, SMARCC2, TRIM28, ZBTB14, IQGAP3, PALS1, RALGPS2, WDFY1, TBC1D9B, CDCA8, PPP6R1, PSMD3, DHX34, ZER1, TK1, KLHL29, CHAF1A, IRS1, BRD3OS, KREMEN1, BIRC2, STRIP2, RTN4RL1, SEC14L1, SLC9A7,
THAP12, ZNF528, PHLDA1, NHERF1, PEX14, ORAI1, ENTPD4, IREB2, PRR11, NCAPG2, ZNF429, TMEM123, POFUT2, STAU1, RAI1, SCARA3, KIF14, MSANTD3, RIC1, GAS1, TRIO, ADORA1, C11orf24, MAP1S, TIAM1,
CSTF2T, CDKN1B, DCBLD2, RTN4R, CHD4, PCBP2, DCAF6, TTC14, FZD1, ALDH4A1, CACHD1, UXT, KLC3, ROCK1, THSD1, APH1A, NCAPD3, RNASE1, PRKCSH, WDR45, TFAP2A, ZMYND8, SLC44A2, CDK2AP2, RMI1,
NEBL, PLCG1, ARAP1, ZNF778, RELCH, LCA5, MICAL3, ZNF285, LRP10, POGLUT3, MGAT5B, ETV5, GRIPAP1, TMEM52, ZFP62, H2AX, SAMD9, CAVIN2, PTPRF, DPYSL5, H2AJ, MAP3K3, SPPL2A, ID3, EPAS1,
ZNF613, INPPL1, SIX4, C8orf58, POLA1, NR2F1, MSH3, ZC3H12C, ABL2, CEP295, PMM1, RAB6A, CAV2, TRAIP, MARK4, MPZL1, SCAMP4, GVQW3, SLC25A37, ADD3, EPHB4, JAG1, WDR17, NPLOC4, HEXIM1,
CD9, COL6A1, CFAP65, STT3A, RNF169, UBQLN1, CACNG8, IL15, FNBP1L, FBXL19, MRE11, PRKCI, SLC39A7, FAM110A, FAM171B, HNRNPUL1, DNPEP, VCP, KHSRP, DKK1, PAPSS2, PRR12, ZNF594, ZNF287, ZNF106,
CRK, IGFBP4, NRBP2, PLP2, ZC3H10, ZNF44, ETAA1, TGFB1I1, RNF121, RNF38, LMBR1, SMARCA4, ACTN1, RASAL2, FZD7, PLAAT1, ARHGEF2, NUP50, SAMD4A, PHF12, ELL, AJUBA, PRRC2A, NABP1, UBE2V1,
USF2, LIMCH1, NDUFS8, UBA1, C11orf71, DLGAP4, DYNC2I2, PHF20, NEO1, RPS6KB2, CRTAP, SNX20, BACE1, KANK2, ASXL1, BMPR1A, MYL9, TMEM250, RANBP9, MID2, DNM2, ATN1, HDAC6, SMC4, TOR4A,
MITF, GDF11, RNF216, APBA1, BACH2, AGGF1, FURIN, FCHSD2, MLLT10, ADGRL3, SLC38A1, MAP4K4, APEX2, MAP6D1, ZNF525, SPCS2, EPHA2, SNX8, UBE2T, PRKCA, SRSF8, CLN3, BICD2, YAP1, EIF2AK4,
PYCR3, UBTD1, PLEKHH3, CAVIN1, SUN2, ZNF599, MEIS3, CAV1, ZNF397, TEP1, EPG5, CDC37, STARD13, ASAP1, TMEM259, FRYL, TRAPPC4, DNAAF5, BTC, CCDC14, RUNX1, PAFAH1B2, FGF13, SPECC1L, BANF1,
MAP2K2, PXDC1, PTPN12, SPRED2, ALDH1A3, SENP5, PACS1, MBNL1, MYO10, MYH10, MBOAT7, MEIS2, MAPK1, LASP1, YEATS2, CTSC, DHCR24, RRAS, GTF2F1, ZNF367, CDC42EP3, UBAP2L, PDE8B, ILRUN, GDPD5,
PDE4D, MAML2, GPX1, KAZALD1, JAG2, TMEM41A, DHX16, SAMD9L, CEMIP2, AP1S2, MARCHF4, PLCXD3, GNB1, EN1, GNAI2, POLR3H, TNFRSF1A, CDCA4, ARHGAP18, STK4, CLIP1, NUMA1, DCLK1, SMCR8, FDX1,
ZNF507, GINS4, SLC44A1, CDPF1, GSPT2, SLC12A6, ZNF480, PAXX, H1-0, GRAMD2B, ABL1, BDH1, NCOA2, CFH, TBL1X, SH3BGRL3, PLPP6, NDST1, TPST1, MED17, OSBPL3, SEMA6A, GPR161, MALT1, RBBP7,
CDCA3, PRKAR2B, MOV10, PRCP, UCP2, COA4, CYB5R1, ASF1B, NOTCH3, CLEC4E, NCAPD2, LAMTOR1, NHSL3, MLLT1, JADE3, IVNS1ABP, MIA, PBX3, CDCA7L, USB1, CPNE2, GSTP1, ENC1, BAZ1B, TACC1,
PKN2, DIAPH3, CD99, NYAP2, PSTPIP1, POM121, MOK, SNX18, E2F8, ABHD11, DENND5B, KCNMA1, NIPBL, AP1M1, SOS2, SDF2L1, C6orf47, FADD, RDX, PPFIA1, POLD3, AMOTL2, KIF11, RBM3, PFN2,
CTDSP1, IL13RA1, SUV39H1, TAX1BP3, FLNC, DNTTIP1, IGF2BP2, ZBTB25, NUP188, PHLDB2, ADAM10, TNS2, NEURL1B, RRAGD, ARHGEF12, SLC25A23, C16orf89, APLP2, ZNF717, JAK1, SNN, PIAS4, CNRIP1, TTLL10, FLNA,
SLC12A4, RTN4, RNASE12, CAMSAP3, RNF26, MTMR12, SECISBP2L, CEP89, TBCC, BCL9L, KPTN, SNX33, SNX29, SH3GL1, FAF2, LMAN2L, PSD4, BLM, MFSD12, VPS11, CLCN5, SFMBT1, FRMD6, BARD1, PALM,
RAD9A, NFIX, TACC3, FOXC1, EHBP1, MED14, TPM4, UBE4A, MMP1, RANBP3, ALDH16A1, ELOF1, CUL5, PAGR1, NRSN2, CDK16, PBXIP1, CAPRIN2, SPRY2, CNEP1R1, PPP1R9B, TTF2, ZNF155, SART1, RHBDD2,
TRIP12, SPNS1, BCLAF3, INAFM2, FGD4, PRR13, HSD17B14, PPM1F, ZNF737, SHCBP1, NEU3, ATP6AP2, EVC, HOXB9, PXDN, HNRNPL, REX1BD, ACER3, TULP3, SAMD1, PNKP, PARVA, CEP19, LMNB1, SPRY1,
DAND5, PPME1, GRINA, NACC1, PQBP1, FAM168A, ELAVL1, CAMSAP2, PPP1R10, CRIM1, ZNF319, HOXC6, CD274, EML4, DVL3, GBE1, YDJC, WDR24, MLST8, SND1, NUDT8, ABHD2, KIAA0930, ZNF658, ATF6B,
F2RL1, ZFP3, USP5, MBD5, CANT1, MINK1, ZNF526, MYSM1, GBX2, FOSL2, RAB8A, ZNF236, ENG, RTL6, EXOC7, VDAC2, ZDHHC24, SF3B2, NUAK1, FITM2, TMEM127, WWTR1, SLX1B, VCL, SLC20A1,
FOXRED2, RABGAP1, BCAR3, SEMA4C, TXNIP, WFS1

Set: GSE135352 2 V 4 NAPABUCASIN HUMAN
Study: GSE135352
